Organism: Homo sapiens
Source: Harmonizome dataset LINCS L1000 CMAP Signatures of Differentially Expressed Genes for Small Molecules
Set type: small molecule perturbation
Association: gene-small molecule associations by differential expression of gene following small molecule perturbation
Measurement: gene expression by L1000 assay

Increased expression (55):
AKR1C3, BCL6, NQO1, HLA-DQA1, CYFIP2, CEBPB, CARS1, KRT7, TWF2, HGF, CBS, BPIFA1, GREM1, TNFRSF21, SPART, BBX, MYO10, AKR1C2, AKR1C1, ASNS, S100P, DDIT4, CSTA, ZNF652, EIF4EBP1,
EPRS1, H2AC6, VLDLR, DOCK4, ERBB3, ATF4, KYNU, YARS1, PHGDH, TGM2, ARHGEF2, TCIM, SEL1L3, PDGFA, GAS1, WWOX, SHMT2, INHBA, MT1F, AARS1, SLC7A1, 1060P11.3, C5AR1, SLC7A11, RAB31,
TFPI2, MTHFD2, DNAJC12, PCK2, GARS1

Decreased expression (50):
- CST6 (cystatin E/M)
- STMN1 (stathmin 1)
- S100A6 (S100 calcium binding protein A6)
- CCNF (cyclin F)
- GAL (galanin and GMAP prepropeptide)
- XIST (X inactive specific transcript)
- SPARCL1 (SPARC like 1)
- MCM10 (minichromosome maintenance 10 replication initiation factor)
- LTBP1 (latent transforming growth factor beta binding protein 1)
- ID3 (inhibitor of DNA binding 3)
- IGFBP4 (insulin like growth factor binding protein 4)
- CLTB (clathrin light chain B)
- CENPE (centromere protein E)
- NPTX1 (neuronal pentraxin 1)
- CHEK2 (checkpoint kinase 2)
- TUBB4B (tubulin beta 4B class IVb)
- MATN2 (matrilin 2)
- S100A10 (S100 calcium binding protein A10)
- KIF20A (kinesin family member 20A)
- CRABP2 (cellular retinoic acid binding protein 2)
- GJA1 (gap junction protein alpha 1)
- CAV1 (caveolin 1)
- COL3A1 (collagen type III alpha 1 chain)
- HMGCS1 (3-hydroxy-3-methylglutaryl-CoA synthase 1)
- YKT6 (YKT6 vesicular SNARE protein)
- DLGAP5 (DLG associated protein 5)
- CDK1 (cyclin dependent kinase 1)
- CYP51A1 (cytochrome P450 family 51 subfamily A member 1)
- FABP7 (fatty acid binding protein 7)
- CDC20 (cell division cycle 20)
- BIRC5 (baculoviral IAP repeat containing 5)
- COPS7A (COP9 signalosome subunit 7A)
- ZWINT (ZW10 interacting kinetochore protein)
- FABP5 (fatty acid binding protein 5)
- H2AX (H2A.X variant histone)
- TUBB3 (tubulin beta 3 class III)
- POLE2 (DNA polymerase epsilon 2, accessory subunit)
- VAV3 (vav guanine nucleotide exchange factor 3)
- COL1A2 (collagen type I alpha 2 chain)
- IGFBP5 (insulin like growth factor binding protein 5)
- CCNA2 (cyclin A2)
- PRC1 (protein regulator of cytokinesis 1)
- MSMO1 (methylsterol monooxygenase 1)
- IGFBP7 (insulin like growth factor binding protein 7)
- HMGCR (3-hydroxy-3-methylglutaryl-CoA reductase)
- CA12 (carbonic anhydrase 12)
- IDI1 (isopentenyl-diphosphate delta isomerase 1)
- LRRC17 (leucine rich repeat containing 17)
- S100A4 (S100 calcium binding protein A4)
- PLK1 (polo like kinase 1)

Gene list: BRD-K85402309_dovitinib_HEPG2_24_h_1.11_um
